# FLI1 (DataSet_03_078)

Organism: Homo sapiens
Source: KnockTF
Method: differential expression after knockdown or knockout of a transcription factor or cofactor; direction is not given

Most changed genes, in the source's order (500):
ANKRD1, CCL2, CCL7, DLX3, FLI1, CCL8, NRGN, SORL1, SEMA3A, TEX9, PTPN22, KIT, KCNMA1, VAT1L, MMP12, SORCS1, IL2RG, TSPAN13, SLC7A11, CXCL1, IL1A, CD274, TMEM171, SIAE, CD180,
PLXDC2, CXCL11, TSPAN18, RAB6B, FN1, INGX, SLAMF6, SNAI2, HMOX1, WIPF3, CXCL3, EFNB2, LGMN, OLR1, NRSN1, TNFAIP6, TIE1, IPCEF1, H2BC14, FA2H, RORB, PDCD1LG2, CXCL10, H3C11, MMP3,
MMP1, CACNB4, DBN1, KAT2B, CTSG, CPNE2, STATH, MMP19, LPAR3, HOMER2, VIPR1, KRT17, PSG4, CYRIA, SUCNR1, UNC5B, SP140, SERPINB2, CD9, SNORD115-30, MYOZ1, SLC16A2, MET, PDPN, VASH1,
MCTP1, RGS16, GNMT, IFIT2, TM6SF1, KCNMB1, CSPG4, UST, SLCO4C1, LIF, AIM2, LINC02870, LONRF2, EBF1, ENAH, CRABP2, MLNR, RASD2, C3orf52, KITLG, MIR1913, SAMD4A, PGBD5, TREM2, SOCS6,
MIR550B1, CDC20, LOC642361, FADS2, ABCA13, ANTXR1, HEY2, BIVM, ASF1B, SDS, ATRIP, PTPN14, NPPC, SERPINE1, RSAD2, S100A4, TNFRSF10C, RUMY4, MFGE8, CTSW, CDON, GBP1, GREM1, NCAPH, MMP10,
NUP210, CHRM3, TREML1, ERG, PTGDS, ENTPD1, SLC8A1, CYP2D6, PPBP, EDNRB, ST8SIA1, MBOAT1, BIRC3, RPS10P7, DENND2C, PCK1, MIR29A, PLEK2, PIK3C2B, SEMA3C, OR51S1, IGFN1, LRRC18, EPGN, FAM3C,
GIPR, BPI, GSG1L, SNORA36B, NEDD4L, PCDHB13, CYP27B1, FGR, EFR3B, HCST, CD209, LEF1, FCAR, GABRB2, PHGDH, TMEM119, CX3CR1, CD55, COL4A1, CPE, TMEM62, ASS1, CTSK, RAD54B, SCARNA11,
ACP3, H4C13, CLCNKA, DUSP14, CYBB, SNORD116-11, DPPA3, PTPRS, ARRDC4, NAV3, ALDH1A2, SLC33A2, KCNJ2, DCAKD, KCNIP2, PKDCC, VSIG4, SOD2, PRTN3, MPZL1, JUP, FCER2, GBP3, LMNB1, ITM2C,
RFX7, NCK2, H2BC3, SUGT1P3, OR7A17, CHSY3, DUSP7, TGFB3, SERPINB4, AR, HMMR, GPC3, GUSBP4, GBP5, ANKRD36B, GRPR, MAP3K8, PTGFRN, PODXL, CLNS1A, SKP1, MS4A14, C1orf198, MIR548I1, ADAM28,
SCG5, CDH22, PSAT1, CMKLR1, ADAMDEC1, SCD, STBD1, OAF, CHST15, DMXL2, ZSWIM7, ETV5, JAG1, CXCL2, LRRK2, ASNS, MYLK, RRAD, MYB, GINS2, MIR181B2, POLE2, AP1S2, GPAT3, SAT1,
ANKS6, RGL1, BDH2, THBD, CTTN, CCL4L2, BACH2, MMP8, FAP, CXCL13, HERC5, KIF11, SYT1, SESN3, TK1, RND3, CBLB, ATP6V0D2, GALNT12, ITGA2, NR4A3, EDDM3B, SCUBE1, EPHX4, NUDT22,
PTP4A3, MDP1, SASH3, OR10A5, MEIS3, RASA2, MIR196B, ADRA2B, SORT1, ANOS1, MIR1292, CASK, GPX7, GNG7, CCL3L3, MIR3127, H1-2, CEP290, ELANE, C1QTNF3, CD226, TBXA2R, MIR548G, STEAP1, ZBTB43,
PLD4, PAGE5, RDX, ZNF358, CTH, ATP6V1C2, NRG1, DNM1, AZU1, H2AC21, CDC6, FAM117A, ZNF705G, KMO, ARL4D, H4C5, S100A2, ZNF703, ZBTB20, CDC42EP2, EFNB1, GJA5, LDAF1, RFPL3S, NDRG2,
LGI2, ENOSF1, KIR2DL4, HELLS, TRIML1, TNFSF10, PEX5L, LBH, APOL2, DTNB, CYP4Z1, PIGA, ATP2B2, STMN1, OASL, LPL, PLK4, LILRB1, ZNF462, MIR329-1, PLAU, ID1, GLDN, MIR423, SLC19A2,
NMB, NCF2, CXADRP2, FCMR, CDK1, FFAR2, OR2D2, DCUN1D3, TSPAN14, SOAT1, LHFPL1, RGMB, KIF13A, SPN, MIR1238, PRKACB, FOSL2, FAM135B, APOE, DHFR, DLGAP5, CARNS1, ALOX5, KCTD15, MIR4270,
SYT3, ADAMTS1, CNTNAP3, TCP10L3, MIRLET7F1, F3, RNF166, ITGA3, N4BP2, C10orf55, NET1, TNS1, GSTM2, STEAP2, STK17A, RPS15AP10, KCNA2, TCF4, EID3, GPR155, NT5DC2, LRFN3, SPAG11B, HADH, GNLY,
TMEM144, E2F8, VAMP4, HNRNPA3P1, HSPA1B, NKAIN1, MRC2, TNXA, SRD5A3, SMYD3, ABCC6P2, CCL21, TOP2A, SPARCL1, MIR4312, LOC646214, RHEB, MEF2C, NPTXR, MT1H, HSPG2, LILRB5, PCDHGA12, GP6, ALKBH8,
RNF128, GALM, TMCC3, SYP, ADHFE1, ITGA9, RPL36A, DDO, APOC1, JAK2, KCNIP1, IER5L, MIR514B, DEPDC1B, MYO6, ACSL5, SNORD115-32, MIR553, PWRN2, IL6ST, NAA30, MGP, SNORD114-31, NUDT9P1, UBA6,
GOLGA8B, TMEM215, SIGLEC9, NEK2, TCL1B, TUBA8, CXCR4, MIR527, GINS3, SKP2, LRRC37A3, SNX7, CD84, PCLAF, CCL4, CD1A, SPOCK1, OR5B21, C8orf74, GIMAP4, TNFRSF9, CCR7, CMPK2, H2AC17, PCDHGB4,
CCNE2, NDC80, CHST3, SERPINE2, ABCG1, NEDD9, SECTM1, RAC3, MFN1, KL, LRRC40, SHB, FAM157A, CA11, MIR3160-2, PPM1K, GBP4, ITGA11, ZNF285, CAT, PCDH9, COL6A2, CENPE, CCL1, ACOT9
